Gene list: BB-58-LW82_0.1uM
Species: Homo sapiens
Database: Harmonizome dataset NIBR DRUG-seq U2OS MoA Box Gene Expression Profiles
Description: Dose=0.1uM, 3-Pyridinecarboxylic acid, 1,4-dihydro-2,6-dimethyl-5-nitro-4-(2-(trifluoromethyl)phenyl)-, Methyl ester (Novartis, 2303)
Link: https://pubchem.ncbi.nlm.nih.gov/compound/2303
Set type: drug perturbation
Association: gene-drug perturbation associations by differential expression of gene following drug perturbation
Measurement: gene expression by RNA-seq

Increased expression (50):
- TIMM8B (translocase of inner mitochondrial membrane 8 homolog B)
- RACK1 (receptor for activated C kinase 1)
- LGALS1 (galectin 1)
- PSMB6 (proteasome 20S subunit beta 6)
- CDC20 (cell division cycle 20)
- S100A6 (S100 calcium binding protein A6)
- NDUFB7 (NADH:ubiquinone oxidoreductase subunit B7)
- UBC (ubiquitin C)
- NDUFA11 (NADH:ubiquinone oxidoreductase subunit A11)
- RPS11 (ribosomal protein S11)
- TSTD1 (thiosulfate sulfurtransferase like domain containing 1)
- S100A11 (S100 calcium binding protein A11)
- BLVRB (biliverdin reductase B)
- DDTL (D-dopachrome tautomerase like)
- FAU (FAU ubiquitin like and ribosomal protein S30 fusion)
- C19orf33 (chromosome 19 open reading frame 33)
- MYL6 (myosin light chain 6)
- MRPL14 (mitochondrial ribosomal protein L14)
- UBB (ubiquitin B)
- ELOB (elongin B)
- NDUFB11 (NADH:ubiquinone oxidoreductase subunit B11)
- LSM7 (LSM7 homolog, U6 small nuclear RNA and mRNA degradation associated)
- RPS26 (ribosomal protein S26)
- C19orf53 (chromosome 19 open reading frame 53)
- RPS9 (ribosomal protein S9)
- S100A9 (S100 calcium binding protein A9)
- RNASEH2C (ribonuclease H2 subunit C)
- ECI1 (enoyl-CoA delta isomerase 1)
- KRT18 (keratin 18)
- PFDN5 (prefoldin subunit 5)
- RPS5 (ribosomal protein S5)
- SLC12A5 (solute carrier family 12 member 5)
- RPS14 (ribosomal protein S14)
- NDUFB9 (NADH:ubiquinone oxidoreductase subunit B9)
- RNF181 (ring finger protein 181)
- ZNF90 (zinc finger protein 90)
- TUBB4B (tubulin beta 4B class IVb)
- SIVA1 (SIVA1 apoptosis inducing factor)
- LAMTOR4 (late endosomal/lysosomal adaptor, MAPK and MTOR activator 4)
- TIMM10 (translocase of inner mitochondrial membrane 10)
- CIAO2B (cytosolic iron-sulfur assembly component 2B)
- TIMP1 (TIMP metallopeptidase inhibitor 1)
- GSTP1 (glutathione S-transferase pi 1)
- RPL35 (ribosomal protein L35)
- NENF (neudesin neurotrophic factor)
- COX5B (cytochrome c oxidase subunit 5B)
- NDUFS7 (NADH:ubiquinone oxidoreductase core subunit S7)
- UQCC2 (ubiquinol-cytochrome c reductase complex assembly factor 2)
- RPL11 (ribosomal protein L11)
- TNNT1 (troponin T1, slow skeletal type)

Decreased expression (5):
- ADAM10 (ADAM metallopeptidase domain 10)
- MOB3B (MOB kinase activator 3B)
- MECP2 (methyl-CpG binding protein 2)
- ACO1 (aconitase 1)
- ARL6IP5 (ARF like GTPase 6 interacting protein 5)
